Organism: Mus musculus
Source: Enrichr library Microbe Perturbations from GEO
Set type: genes differentially expressed after infection
Resource: http://www.ncbi.nlm.nih.gov/geo/

Up-regulated or higher (395):
Oas1g, Psmb10, Batf3, Tgfbi, Psmb8, Eif2ak2, Iigp1b, Casp1, Apobec3, Iigp1, Orm1, Gpr84, Ly6a, Itih4, Slc2a1, Trim69, Cmpk2, Egr2, Acod1, Retnlg, Cxcr1, Pim1, Fam107a, Apol10b, Mx2,
Iigp1c, Cd274, Osm, Apol9a, Mmp9, Fas, Magohb, Slpi, Tsc22d3, Lilrb4b, Retnla, Upp1, Cyp4f18, Rgcc, Il6, Msrb1, Batf2, Ch25h, Csf2, Noc4l, Ctps1, Slc11a1, Tuba8, Ccl3, Saa2,
Cd300ld, Tent5b, Plaur, Slc26a4, Ccl2, Csf2ra, Stfa2, Hk3, Trim15, Akr1c14, Ogfrl1, Ddit4, Slc7a11, Fjx1, Timp1, Fcna, Tnf, Pglyrp1, Rgs16, Marcksl1, Glul, Selplg, Gk, Clec4a1, Ccrl2,
Gbp3, Osr1, Snx10, Fcgr3, Fam110d, Ptx3, Fpr2, Srgn, Sting1, Tgm1, Fyb1, Milr1, Hcls1, Or2v1, Orm2, Csf2rb, BC147527, Psmb9, Cited4, Trafd1, Rac2, Cdkn1a, Ifitm5, Selp, 4930599N23Rik,
Il1r2, Wars1, LOC434317, Aqp3, Tgtp1, Rnf31, Jaml, Cd83, H2-T10, AB124611, Tnfrsf1b, Slc15a3, I830077J02Rik, Slc10a6, Ntsr2, Fcer1g, Gpx2, Nfkbie, Enc1, Cxcr2, A730049H05Rik, Ada, Adamts4, Hcar2, S100a9,
Batf, Mbd1, Hsd11b2, Phf11a, Ninj1, Spsb1, Sbno2, Arg2, Hif3a, Gbp2, Ubd, Relb, Fgl2, Myrip, Mybpc2, Cd80, Phf11d, Emilin2, Mcoln2, Bcl3, Tnfaip3, Pigr, A130038J17Rik, Isg15, Slfn2,
Rdh12, Mmp25, Irf5, Sirpb1a, Il17ra, Nfe2, Il10ra, Rhou, Cdkn2d, Lcn2, Pilrb1, Adm, Tasl, Ifitm6, Cass4, Klhl2, AI607873, Tcf23, Slc2a6, Ms4a6d, Plek, Cd33, Calhm6, Mlkl, Fut4,
Tlr6, Irf7, A4galt, Map3k6, Csrnp1, Zfp36, Zbp1, Ccl7, Tubb6, Dusp2, Prok2, Usp18, Ifit1bl1, Trem3, Sla, Irgm2, Tlr13, Bcl2a1d, Clec4n, Cxcl2, Irak3, Sod2, Irf1, Lox, Irgm1,
Cxcl10, Socs3, Gbp10, Trim21, Ccl8, Tlr2, Nod1, Ca13, Cxcl9, Csf3r, Apol9b, Pals2, Fmnl2, Mt2, Oasl2, LOC432459, Rtp4, Gfpt2, Tarm1, Vav1, Ogfr, Serpina3g, Gda, Ppp1r3b, Irf8,
Klhl29, Scrg1, Ltb4r1, Noxo1, Il18rap, Ntng2, Glipr2, Gm12185, Asprv1, Cbl, Bcl2l1, Klk10, Ccl19, Dhx58, Vnn3, Zc3h12a, Tnfrsf1a, Sectm1b, Lcp2, Cfb, Smox, Rgs1, St6galnac5, Tnip1, Cxcl1,
Parp14, Gpr35, Stfa1, Saa3, Zbtb16, Cd14, Trim30d, Ccl11, Gm5150, F10, Rsad2, Bcl2a1b, Parp9, Serpina3m, Ifi205, Rnf19b, Pira11, Hipk3, Csf1, Serpina3n, Slc2a3, C130050O18Rik, Arg1, Ppp1r3d, Steap2,
Oas1b, 5031438A03Rik, Clec4d, Rnf213, Parp10, Csta3, Thbs1, Dcp2, Klra17, Gpr65, E330037I15Rik, Cd177, Arid5a, Nfkb2, Gpr141, H2-T23, Doc2b, Fst, Il4i1, Nuak2, Nfkbid, Ptpn1, Themis2, Nampt, Mxd1,
Serpina10, Trim30b, Gmppb, Cebpb, Gldc, Spp1, Sp140, Treml6, Ccl6, Prtn3, Sult1a1, Ccl20, Clec5a, Il1rn, Coxfa4l3, Ciita, Slc5a1, 2200002D01Rik, Mthfd2, Lilrb4a, Cstdc4, Il15ra, Apol7a, Pilra, Ifi44,
Pdk4, Aldh1a3, Map3k8, Alox5ap, Il11, Il1a, Myd88, Syne4, Nfkbiz, Fkbp5, Ccl4, Serpinb2, Tap1, Nlrp12, Cd86, Casp4, Gadd45g, Junb, Pik3ap1, Cd300lf, Stat2, Tyrobp, Il17f, Arsi, Xdh,
Reg3g, Fcgr4, Tnfsf14, Ggct, Gvin-ps2, Cp, Ifi47, Il1rap, Scimp, Ms4a8a, Sp140l2, Inhba, Ifi211, Gbp7, Dgat1, Rasl10b, Tmem252, Ackr1, Ppp1r18os, Cldn2, Vmn1r65, Itgam, Daxx, Nfkbia, Cxcl13,
Isg20, Samhd1, Tmem140, Ifit2, Tmc5, Nlrp3, Lrg1, Slfn1, Clec7a, Il1b, Ly6c1, Sele, Ncf4, Ppa1, Tapbp, C330006P03Rik, F13a1, Znfx1, Saa1, Dhrs9

Down-regulated or lower (205):
1810062G17Rik, Gm32819, 2310075K07Rik, Smim41, Smim48, 6720477C19Rik, Cstdc2, A730054J21Rik, Aard, Abra, Acoxl, Adamts10, Adh1, Adh7, Adrb1, Aif1l, Akr1b7, Aplnr, Areg, Atp13a4, B130024G19Rik, Bdh2, Bex2, Btc, C1qtnf2,
C1qtnf7, C230098O21Rik, Calml3, Card11, Cd19, Cd2, Cd72, Cd79b, Cdh16, Chst3, Ckm, Cldn11, Colgalt2, Cplx2, Cpm, Crocc, Csrp3, Cutal, Cyp2a5, Cyp2j9, Cyp4a12b, Cyp4f39, D930048N14Rik, Ddc, Dhh,
Diras2, Edn2, Elovl1, Enho, Esm1, F2rl1, Fam171a2, Fam180a, Fam181b, Fcmr, Fhl1, Flrt1, Flt3l, Fzd2, Fzd7, Gamt, Gap43, Gata5, Gdf10, Gja5, Glp1r, Gm14207, Gnaz, Gng8, Gprasp2,
Grb14, Gsg1l, Gstm7, H2-Oa, H2-Ob, Hes1, Heyl, Hhatl, Hic1, Hmcn1, Hoxa2, Hoxa4, Hpcal4, Igfbp3, Igfbp5, Igsf3, Irx5, Itga8, Itprid1, Izumo4, Kank4, Kbtbd13, Kcne2, Kcnk3, Klf4,
Krt23, Ldb2, Lpar4, Lpcat1, Lrat, Lrrn3, Ly6d, Ly6g6d, Magix, Mamdc2, Map2k6, Meox2, Mfap5, Mims2, Mmp11, Mmp15, Mrgprf, Mtcl2, Mustn1, Ncald, Notum, Npr3, Nr1d1, Nrarp, Nrep,
Nudt11, Ociad2, Ocln, Olfml1, Pbld2, Pcdh1, Pcdh12, Pde5a, Pdlim3, Pigz, Pisd-ps1, Plekha6, Plekhd1, Pllp, Plxdc1, Plxnd1, Pof1b, Pou2af1, Ppp1r14a, Ppp1r3c, Ppp4r4, Prdm6, Prickle1, Prss35, Ptpdc1,
Ptprcap, Rac3, Rbp1, Rbp7, Rem1, Rem2, Rpp25, Rprml, S100g, Scn7a, Scx, Sh3rf2, Sh3rf3, Shh, Shisa2, Slc16a11, Slc35f3, Slc38a5, Slc46a1, Slc7a10, Snai2, Sox11, Sox17, Spon2, Srpk3,
Srpx2, St8sia2, Stard9, Tbxa2r, Tet1, Tex14, Tgfb3, Thsd1, Tie1, Tmem108, Tmem119, Tmem200a, Tmem64, Tnfrsf13c, Tnfrsf19, Tppp3, Trp53bp2, Tspan13, Tubb4a, Twist2, Ushbp1, Vsnl1, Vtn, Wfdc1, Wnt2,
Wnt3a, Wnt4, Wnt7a, Wscd1, Zkscan4

Gene list: Burkholderia pseudomallei_mouse_Lung_GSE61106_microbe:286
Study: GSE61106
